Organism: Homo sapiens
Source: Harmonizome dataset LINCS L1000 CMAP Signatures of Differentially Expressed Genes for Small Molecules
Set type: small molecule perturbation
Association: gene-small molecule associations by differential expression of gene following small molecule perturbation
Measurement: gene expression by L1000 assay

Increased expression (65):
1060P11.3, ABCA8, AIM2, ALDOA, ARMCX2, BEX1, C6orf62, CEMIP, CEMIP2, CFI, CHIC2, CHRDL1, CXCL14, DAXX, DHRS2, DUSP6, GAS1, GAS7, GLUL, HNMT, IFI16, IFI6, IGFBP5, INTS3, ITGA7,
KLF4, KLF9, LOX, LXN, MAGED1, MFAP4, MFAP5, MGP, MMP2, MSX1, MX2, MYH10, NREP, NT5E, PGGHG, PLN, PNMA2, POLD4, RGS4, RGS5, RSAD2, SASH1, SCP2, SDC2, SELENBP1,
SLC2A10, SPARC, SPOCK1, SRSF6, TCEAL4, TCF4, THBS2, TIPARP, TM7SF2, TMOD1, TNFAIP6, TUBA1A, TXNIP, VCAN, XAF1

Decreased expression (36):
- S100A8 (S100 calcium binding protein A8)
- AMIGO2 (adhesion molecule with Ig like domain 2)
- SQSTM1 (sequestosome 1)
- KRT5 (keratin 5)
- MRPS2 (mitochondrial ribosomal protein S2)
- IL17RB (interleukin 17 receptor B)
- SERPINA1 (serpin family A member 1)
- PTGDS (prostaglandin D2 synthase)
- CORO1C (coronin 1C)
- LAPTM4B (lysosomal protein transmembrane 4 beta)
- CCNE2 (cyclin E2)
- ERBB4 (erb-b2 receptor tyrosine kinase 4)
- CTSV (cathepsin V)
- IPO13 (importin 13)
- SERPINB5 (serpin family B member 5)
- SLC39A8 (solute carrier family 39 member 8)
- HS3ST2 (heparan sulfate-glucosamine 3-sulfotransferase 2)
- KPNA2 (karyopherin subunit alpha 2)
- RPS6KA1 (ribosomal protein S6 kinase A1)
- CLTB (clathrin light chain B)
- HMOX1 (heme oxygenase 1)
- CHAC1 (ChaC glutathione specific gamma-glutamylcyclotransferase 1)
- CAMP (cathelicidin antimicrobial peptide)
- AKR1C1 (aldo-keto reductase family 1 member C1)
- CD24 (CD24 molecule)
- MMP12 (matrix metallopeptidase 12)
- PRKACB (protein kinase cAMP-activated catalytic subunit beta)
- CXCL5 (C-X-C motif chemokine ligand 5)
- PRPF4 (pre-mRNA splicing tri-snRNP complex factor PRPF4)
- LAMC2 (laminin subunit gamma 2)
- AKR1C3 (aldo-keto reductase family 1 member C3)
- ODC1 (ornithine decarboxylase 1)
- EPHA3 (EPH receptor A3)
- BTG3 (BTG anti-proliferation factor 3)
- AKR1C2 (aldo-keto reductase family 1 member C2)
- GRWD1 (glutamate rich WD repeat containing 1)

Gene set: BRD-K21025364_NVP-TAE226_A375_24_h_0.04_um
